ZNF316
Homo sapiens, CM4AI KOLF21J CRISPRi Gene Perturbation Atlas, Harmonizome

Up-regulated genes (222):
ACKR2, ADH1A, ADRA1A, AGR2, ALPK2, ALPL, AMER2, ANKRD26, APOL1, ATOSB, ATP13A3, ATP23, ATP6V1A, BAHCC1, BAIAP3, BCL2L13, BIRC3, BNIP5, BTG4, C10orf105, C18orf63, C1orf216, C2CD4B, CACNG3, CALHM1,
CALML5, CAPSL, CBY2, CCDC154, CCDC17, CCNA1, CD40, CD6, CEACAM1, CERKL, CFAP206, CFAP53, CHRNG, CIMAP1B, CIMAP1D, CIROP, CLCA1, CLCNKA, CLDN5, COQ7, COX6A2, CPHXL2, CPLX4, CREB3L3, CTXND1,
CXCL13, CYP26C1, CYS1, DDX52, DGAT2L6, DHX29, DKK1, DLX2, DNAJB6, DPEP2NB, DSC1, ERFL, ERVFRD-1, ETDA, FABP12, FAM216B, FBXO47, FIGNL1, FMO5, FOLH1, FOXP4, FOXR1, GABRR3, GALNT15, GALP,
GATA3, GCGR, GCLM, GCNT3, GDI1, GJC2, GJD2, GLYAT, GPD1, GPX5, GRAPL, GRK4, H2BW2, H3-7, HACD2, HCAR1, HELT, HMGCS2, HOPX, HPR, HSH2D, IFNK, IL18R1, IL34, IP6K3,
ISL2, ISLR, IZUMO1R, KIAA1586, KIF1B, KLHL31, KRT81, KRTAP5-9, LAPTM5, LONRF3, LRRC15, LRRC38, MAP3K7CL, MARK1, MED4, MEFV, MEIKIN, MEOX1, METTL24, MLNR, MMP13, MORN5, MR1, MRTFA, MS4A6E,
MSC, MUC13, MYOM3, MYOZ2, NDST4, NLRP10, NOSIP, NRF1, NRROS, OASL, OLFM4, OR4D9, OR52B6, OR52N4, OR5P3, OR8A1, OXGR1, PCDHB7, PCDHGA3, PCDHGA4, PCDHGB5, PDIK1L, PDYN, PI4K2A, POSTN,
POU3F2, PRKAG3, PRL, PROC, PROP1, PRR20G, PRSS37, PTH, PTPRN2, RAB17, RAB29, RAB7B, RBBP8NL, RBP4, RORC, RSPO1, RTP3, SCEL, SCML4, SELPLG, SEMG1, SERPINB4, SERPINB7, SERPINC1, SETD5,
SH2D1A, SIGLEC11, SIGLEC9, SIX2, SLC10A6, SLC15A5, SLC30A4, SLC38A5, SLC6A13, SLITRK6, SNAI2, SPATA3, SPNS2, SPP1, ST6GALNAC2, SULT1B1, SYAP1, TEK, TLK1, TLX2, TMIGD2, TMPRSS3, TNFSF9, TNMD, TNS4,
TOLLIP, TPRX1, TREML1, TRIM31, TRIM9, TRPV5, TTC16, TTR, TXNDC8, UBXN10, UMOD, USP26, USP32, UVRAG, WDR86, WEE2, WNT16, XPNPEP3, ZBTB49, ZMYND15, ZNF267, ZNF615
